Cumulus Main Determinant Follicular GSE81579 1
Homo sapiens, Enrichr library RNAseq Automatic GEO Signatures Human

Study: GSE81579
Set type: genes differentially expressed between conditions of a GEO RNA-seq study

Up-regulated or higher (250):
AC010733.5, ADAMTS18, ADGRL2, ADGRL3, ADNP2, AFF2, AHR, AK4, AKT3, AL354822.1, ALDH18A1, AMIGO2, AMMECR1L, ANK3, APOB, AR, ARFGEF3, ARID5B, ARL10, ASTN1, ATF7IP, B3GALT2, BAIAP3, BARX1, BCL2L11,
BEND3P3, BEND4, BIVM-ERCC5, BMP6, BPTF, BTG2, C4B, C6orf120, CA9, CACNA1I, CACNG4, CBLN1, CBS, CDH19, CDH2, CDH4, CDK12, CDYL2, CELSR3, CHD6, CHD9, CHSY1, CITED2, CMTM4, CNNM2,
COLEC11, CPEB4, CRHBP, CRIM1, CRYAB, CSPG5, CTB-50E14.5, CYFIP2, CYP21A2, CYP4F12, CYP4F24P, DAAM1, DACH1, DAG1, DCAF12L1, DCAF12L2, DCP1A, DIP2B, DNAH10, DNAH11, DNAJC16, DNALI1, DPY19L2P3, DPYSL4, DSP,
DYRK2, EDARADD, EGLN3, EMSY, EMX1, EPG5, ERC1, EXOC3L2, FAM153CP, FAT1, FAT2, FAT4, FBLN2, FGD4, FGF11, FLRT3, GABRA5, GAREM2, GFAP, GPR61, GRIN2A, GSK3B, H3C6, HERC2, HHIP,
HMCN1, HSD3BP5, HSPB2, IDS, IGF2, IGFBP1, ING1, IRGM, ISG20L2, JAM2, KAT6A, KAT6B, KCNJ8, KCNQ1, KCTD12, KCTD8, KIF26B, KLF12, KMT2C, KRT8P42, LANCL3, LCN12, LDLRAD4, LOX, LRRC17,
LRRC37A4P, LRRFIP1P1, LRRTM3, LRTM3, MACF1, MAGI3, MAML2, MAN1A1, MARF1, MASP1, MED13, MED13L, MEGF9, MICAL2, MN1, MNMIP1, MPDZ, MRPS31P4, MUC4, MYPN, NAF1, NBEAL1, NCR3LG1, NEDD4, NEDD9,
NONOP2, NPTX1, NR2F2, NRIP1, NUDT4B, NUDT4P2, OBSCN, PALS2, PCDH18, PCK1, PCSK5, PDE4D, PDLIM3, PGM2, PHACTR2, PLAGL1, PLCXD3, PLEKHM3, POM121B, POMK, POU4F1, PPM1E, PPP2R1B, PRUNE2, PTCHD1,
PTGER2, PTHLH, PTPRF, PTPRVP, PVRIG, PWWP3B, RALGAPA2, RANBP2, RIMKLA, RIPK4, RORA, RP11-146B14.1, RP11-345P4.6, RP11-446H18.1, RP11-598P20.3, RP11-723O4.6, RP11-835E18.4, RP11-889L3.1, SCRN1, SDE2, SEC14L4, SEMA5A, SFMBT2, SH3PXD2A, SH3RF1,
SHANK1, SIK2, SLC16A8, SLC22A3, SLC36A1, SLITRK2, SMAD9, SMCR8, STC1, STK35, SYNE2, SYT5, TANC1, TBC1D4, TCAF1P1, TCP11L2, TENM4, TET1, TET2, TFR2, TFRC, TMEM200C, TNFRSF10B, TNFRSF10D, TNXA,
TPO, TRIM58, TRMT44, TSPYL5, TTC28, UBE2D1, UBL3, UST, VN1R83P, VPS13A, WNK1, WWC2, YEATS2, YOD1, ZBED6, ZBTB16, ZC3HAV1L, ZDBF2, ZKSCAN2, ZNF460, ZNF532, ZNF609, ZNRF2P2, ZSCAN23, ZSWIM5

Down-regulated or lower (250):
AC010980.2 AGAP4 AGAP9 AK1 AL161905.1 ALDH1B1 ALDH4A1 ANAPC15 ANKDD1A ANKRD65 ANP32A AP3M2 APOBEC3A APOBEC3C APOC1P1 APOE APOL2 APOL3 ARMC12 ATP5MJ ATP5PD B3GAT3 BET1L BLCAP BLVRA
BSCL2 C10orf143 C11orf98 C1orf56 C1QTNF6 CAPS CARD19 CARS2 CCNE1 CD24 CD276 CD82 CHCHD5 CHCHD7 CHLSN CHMP4A CLN6 COPS9 COPZ1 COQ3 COQ4 CORO6 CPVL CRELD2 CRIPAK
CRTAP CTC-359D24.3 CTNNBL1 CTSL CTSZ CYB561 CYP4F3 CZIB DCAF4 DCAKD DGUOK DHFR2 DMKN DNAAF4 DNAJC2 DUSP7 ECHDC2 EI24 ENTR1 ENTREP2 FABP6 FAM156B FAM86JP FBLN1 FGFBP2
FHIT FIS1 FKBP10 FO538757.1 FRG1CP GAS2L1 GFUS GMDS GPATCH4 GS1-393G12.13 GSAP GSS GSTK1 GTF2A1L GTF2A2 GTF2H2B GTF3A GTF3C6 HDAC1 HEXA HINT2 HNMT HNRNPA1P16 HPCAL1 HSD17B14
IAH1 ICA1 IFFO1 IFI6 IFNAR2 IKBKE IRX3 ISG15 ITM2C KRI1 KRTCAP2 LDLRAP1 LGALS3BP LHCGR LIAS LOC102724560 LRRCC1 LSM10 LSM2 LYSMD4 MAD2L2 MCRIP2 MDK MELTF METAP1D
METTL5 MGST2 MICALL2 MICOS10-NBL1 MROH7 MRPL20 MRPL24 MRPL33 MRPS18B MRPS5 MRPS6 MT-ATP6 MTRES1 MTRNR2L10 NAAA NBPF26 NDUFB1 NDUFV2 NIM1K NMRK1 NPC2 NTHL1 NTNG2 NUTF2 OASL
OPRM1 OSBPL5 PABPN1 PDE4A PDE6D PDIA2 PDIA5 PERM1 PET100 PGGHG PIGBOS1 PIN4 PLEKHF1 PLGRKT PLPP5 PLTP POLR3K POPDC3 POU2F2 PPCDC PPCS PPIB PPIC PRF1 PRMT7
PROCA1 PSMD4 PSME2 PSMG3 PTK2B PTRH2 QTGAL RAB3IL1 RABEPK RBFOX3 RBM3 RGS7 RP11-281O15.7 RP11-408P14.1 RP11-577H5.5 RP11-777B9.5 RP11-89K11.1 RP9P RPL26L1 RPL36AL RPS15A RPS24 RSAD1 RTN4IP1 RWDD2B
SAMD3 SAMM50 SDSL SEC11C SEC14L5 SHISA4 SIRT3 SLC43A3 SLC6A13 SMDT1 SMN1 SNHG28 SNPH SPCS1 SPTBN5 ST20 STRA13 STRIP2 STX18 STYXL1 TAF12 TBCA TEAD4 TFCP2L1 TIMM8B
TIMP2 TMBIM4 TMEM44 TMEM60 TMEM69 TRAFD1 TRAPPC3 TSLIG3C TUBA1C TYRP1 UPF3B USB1 USE1 USP18 VSTM2L WDR77 YIPF1 ZCRB1 ZCWPW1 ZFAND4 ZMYND15 ZNF823 ZNG1F ZNHIT1 ZRSR2
